Set: Rapamycin_NCI-H596
Species: Homo sapiens
Database: Harmonizome dataset Tahoe Therapeutics Tahoe 100M Perturbation Atlas
Description: Rapamycin perturbation in NCI-H596 cell line (Tahoe Therapeutics)
Set type: drug perturbation
Association: gene-drug perturbation associations by differential expression of gene following drug perturbation
Measurement: gene expression by RNA-seq

Increased expression (92):
SLTM, ELL2, EXT1, HERC4, PPP1R15A, CD55, EGFR, TPT1, LMO7, PBX3, JMJD1C, JARID2, FTH1, PTPRM, AKAP12, DSCAM, USP34, MT2A, PABPC1, BASP1, AKAP13, COL5A2, TRIO, ITGB1, NDRG1,
CEP350, GPRC5A, GOLGA4, RPLP1, LIMCH1, DOCK5, ERO1A, FMNL2, ERC2, NAV2, PITPNC1, FER, P4HA1, MACF1, VMP1, MYO10, HLA-A, FNDC3B, IGFBP3, IGF2BP2, PM20D1, PTK2, ITGA2, KMT2C, RICTOR,
WDFY3, EFNA5, DOCK4, INHBA, RPL35A, ATP2B1, CUX1, ENO1, GBE1, MAP3K2, RAB7A, SYNE2, DYNC1H1, OSMR, ASPH, PDE10A, BMERB1, UTRN, HIVEP2, TXNRD1, CDH11, TCF12, HMGA2, SLC2A13, RABGEF1,
RPL37A, COL6A1, NCOA3, BBX, HNRNPA2B1, AOPEP, LPP, ZNF292, HSP90AB1, SAMD4A, ZFAND3, SBF2, PICALM, TRPC4AP, MYOF, HNRNPC, RPL31

Decreased expression (83):
- GAPDH (glyceraldehyde-3-phosphate dehydrogenase)
- FN1 (fibronectin 1)
- UBC (ubiquitin C)
- VIM (vimentin)
- PTMA (prothymosin alpha)
- PDE4D (phosphodiesterase 4D)
- DST (dystonin)
- PSD3 (pleckstrin and Sec7 domain containing 3)
- RTN4 (reticulon 4)
- SLC2A3 (solute carrier family 2 member 3)
- HSPA5 (heat shock protein family A (Hsp70) member 5)
- LDHA (lactate dehydrogenase A)
- TMSB10 (thymosin beta 10)
- GPHN (gephyrin)
- LIMS1 (LIM zinc finger domain containing 1)
- NUP58 (nucleoporin 58)
- PGK1 (phosphoglycerate kinase 1)
- IMMP2L (inner mitochondrial membrane peptidase subunit 2)
- SETD5 (SET domain containing 5)
- PDE3A (phosphodiesterase 3A)
- ZBTB20 (zinc finger and BTB domain containing 20)
- ROBO2 (roundabout guidance receptor 2)
- CALM1 (calmodulin 1)
- DPP10 (dipeptidyl peptidase like 10)
- RPS27A (ribosomal protein S27a)
- TIMP3 (TIMP metallopeptidase inhibitor 3)
- HSP90AA1 (heat shock protein 90 alpha family class A member 1)
- MYH9 (myosin heavy chain 9)
- EEF2 (eukaryotic translation elongation factor 2)
- CCNI (cyclin I)
- PKM (pyruvate kinase M1/2)
- SEMA3A (semaphorin 3A)
- ADAM10 (ADAM metallopeptidase domain 10)
- HSP90B1 (heat shock protein 90 beta family member 1)
- ARHGEF12 (Rho guanine nucleotide exchange factor 12)
- WAC (WW domain containing adaptor with coiled-coil)
- WSB1 (WD repeat and SOCS box containing 1)
- PARD3 (par-3 family cell polarity regulator)
- MMAB (metabolism of cobalamin associated B)
- GPC6 (glypican 6)
- MAML3 (mastermind like transcriptional coactivator 3)
- RPS6 (ribosomal protein S6)
- P4HB (prolyl 4-hydroxylase subunit beta)
- ACTN4 (actinin alpha 4)
- SRPK2 (SRSF protein kinase 2)
- REV3L (REV3 like, DNA directed polymerase zeta catalytic subunit)
- RLF (RLF zinc finger)
- NAP1L1 (nucleosome assembly protein 1 like 1)
- NR3C1 (nuclear receptor subfamily 3 group C member 1)
- KMT2E (lysine methyltransferase 2E (inactive))
- ARID1B (AT-rich interaction domain 1B)
- RPL23 (ribosomal protein L23)
- SMYD3 (SET and MYND domain containing 3)
- RPS3 (ribosomal protein S3)
- NAMPT (nicotinamide phosphoribosyltransferase)
- COL6A3 (collagen type VI alpha 3 chain)
- DLG1 (discs large MAGUK scaffold protein 1)
- POLR2A (RNA polymerase II subunit A)
- ACTG1 (actin gamma 1)
- YWHAZ (tyrosine 3-monooxygenase/tryptophan 5-monooxygenase activation protein zeta)
- SPIDR (scaffold protein involved in DNA repair)
- ANXA2 (annexin A2)
- TMTC2 (transmembrane O-mannosyltransferase targeting cadherins 2)
- DCBLD2 (discoidin, CUB and LCCL domain containing 2)
- MYCBP2 (MYC binding protein 2)
- MED13L (mediator complex subunit 13L)
- UBE2E2 (ubiquitin conjugating enzyme E2 E2)
- SLC12A2 (solute carrier family 12 member 2)
- THSD4 (thrombospondin type 1 domain containing 4)
- PDLIM5 (PDZ and LIM domain 5)
- MED13 (mediator complex subunit 13)
- MAP4K4 (mitogen-activated protein kinase kinase kinase kinase 4)
- CD44 (CD44 molecule (IN blood group))
- NFAT5 (nuclear factor of activated T cells 5)
- AKAP9 (A-kinase anchoring protein 9)
- NALF1 (NALCN channel auxiliary factor 1)
- RBPJ (recombination signal binding protein for immunoglobulin kappa J region)
- RERE (arginine-glutamic acid dipeptide repeats)
- ADAMTS6 (ADAM metallopeptidase with thrombospondin type 1 motif 6)
- CDH13 (cadherin 13)
- ESYT2 (extended synaptotagmin 2)
- NKD1 (NKD inhibitor of Wnt signaling pathway 1)
- LRRFIP1 (LRR binding FLII interacting protein 1)
